Organism: Homo sapiens
Source: Harmonizome dataset Tahoe Therapeutics Tahoe 100M Perturbation Atlas
Set type: drug perturbation
Association: gene-drug perturbation associations by differential expression of gene following drug perturbation
Measurement: gene expression by RNA-seq

Increased expression (100):
- ACTG1 (actin gamma 1)
- PABPC1 (poly(A) binding protein cytoplasmic 1)
- POTEF (POTE ankyrin domain family member F)
- HSP90B1 (heat shock protein 90 beta family member 1)
- FTL (ferritin light chain)
- SDC4 (syndecan 4)
- HNRNPA1 (heterogeneous nuclear ribonucleoprotein A1)
- NPM1 (nucleophosmin 1)
- HSP90AB1 (heat shock protein 90 alpha family class B member 1)
- CCNL1 (cyclin L1)
- HSP90AA1 (heat shock protein 90 alpha family class A member 1)
- LDHA (lactate dehydrogenase A)
- DSTN (destrin, actin depolymerizing factor)
- RPS6 (ribosomal protein S6)
- TSC22D2 (TSC22 domain family member 2)
- PCBP2 (poly(rC) binding protein 2)
- RPL35A (ribosomal protein L35a)
- MSN (moesin)
- ADAM9 (ADAM metallopeptidase domain 9)
- ELF3 (E74 like ETS transcription factor 3)
- S100A6 (S100 calcium binding protein A6)
- TPM3 (tropomyosin 3)
- EIF1 (eukaryotic translation initiation factor 1)
- BNIP3L (BCL2 interacting protein 3 like)
- RPLP0 (ribosomal protein lateral stalk subunit P0)
- ARRDC3 (arrestin domain containing 3)
- BZW1 (basic leucine zipper and W2 domains 1)
- GOLGA4 (golgin A4)
- ZSWIM6 (zinc finger SWIM-type containing 6)
- BHLHE40 (basic helix-loop-helix family member e40)
- KRT8 (keratin 8)
- SREK1 (splicing regulatory glutamic acid and lysine rich protein 1)
- ASPH (aspartate beta-hydroxylase)
- MSMO1 (methylsterol monooxygenase 1)
- MYL6 (myosin light chain 6)
- LOC112694756 (uncharaterized LOC112694756)
- SLC2A3 (solute carrier family 2 member 3)
- DTNA (dystrobrevin alpha)
- TMBIM6 (transmembrane BAX inhibitor motif containing 6)
- P4HA1 (prolyl 4-hydroxylase subunit alpha 1)
- DSPP (dentin sialophosphoprotein)
- CNN3 (calponin 3)
- AREG (amphiregulin)
- DHX9 (DExH-box helicase 9)
- TMF1 (TATA element modulatory factor 1)
- DUSP10 (dual specificity phosphatase 10)
- SPINT2 (serine peptidase inhibitor, Kunitz type 2)
- RPL7 (ribosomal protein L7)
- APLP2 (amyloid beta precursor like protein 2)
- FOS (Fos proto-oncogene, AP-1 transcription factor subunit)
- ATP1B1 (ATPase Na+/K+ transporting subunit beta 1)
- RBM25 (RNA binding motif protein 25)
- AKAP13 (A-kinase anchoring protein 13)
- P4HB (prolyl 4-hydroxylase subunit beta)
- FXR1 (FMR1 autosomal homolog 1)
- CYP51A1 (cytochrome P450 family 51 subfamily A member 1)
- EEF1A1 (eukaryotic translation elongation factor 1 alpha 1)
- NDRG1 (N-myc downstream regulated 1)
- CNBP (CCHC-type zinc finger nucleic acid binding protein)
- MLEC (malectin)
- HYCC1 (hyccin PI4KA lipid kinase complex subunit 1)
- VEGFA (vascular endothelial growth factor A)
- ARL15 (ARF like GTPase 15)
- CRABP2 (cellular retinoic acid binding protein 2)
- HILPDA (hypoxia inducible lipid droplet associated)
- HSPD1 (heat shock protein family D (Hsp60) member 1)
- ENO2 (enolase 2)
- RPS12 (ribosomal protein S12)
- SET (SET nuclear proto-oncogene)
- RPS3 (ribosomal protein S3)
- GAPDH (glyceraldehyde-3-phosphate dehydrogenase)
- UGCG (UDP-glucose ceramide glucosyltransferase)
- EIF4G2 (eukaryotic translation initiation factor 4 gamma 2)
- BRD2 (bromodomain containing 2)
- MT2A (metallothionein 2A)
- ANKRD37 (ankyrin repeat domain 37)
- CLDN4 (claudin 4)
- RNF145 (ring finger protein 145)
- TACSTD2 (tumor associated calcium signal transducer 2)
- PPP1R15A (protein phosphatase 1 regulatory subunit 15A)
- PPP1R13B (protein phosphatase 1 regulatory subunit 13B)
- DDIT4 (DNA damage inducible transcript 4)
- UBA6 (ubiquitin like modifier activating enzyme 6)
- KPNB1 (karyopherin subunit beta 1)
- GADD45B (growth arrest and DNA damage inducible beta)
- SEC23A (SEC23 homolog A, COPII component)
- ALCAM (activated leukocyte cell adhesion molecule)
- RAP2B (RAP2B, member of RAS oncogene family)
- GPX4 (glutathione peroxidase 4)
- TRIM33 (tripartite motif containing 33)
- PPDPF (pancreatic progenitor cell differentiation and proliferation factor)
- EGR1 (early growth response 1)
- SLC25A5 (solute carrier family 25 member 5)
- ARIH1 (ariadne RBR E3 ubiquitin protein ligase 1)
- IPO7 (importin 7)
- RPL4 (ribosomal protein L4)
- RPS14 (ribosomal protein S14)
- ATP6V1A (ATPase H+ transporting V1 subunit A)
- TMSB4X (thymosin beta 4 X-linked)
- KTN1 (kinectin 1)

Decreased expression (100):
UBC, TMSB10, FN1, HSPA5, LPP, ITGA2, TRIO, FNDC3B, PARP14, LAMC2, AHNAK, NAV2, FBXO32, S100A10, ERRFI1, RPS27A, GRB10, LAMB3, SAMD4A, TBL1XR1, IFI16, LIMCH1, WSB1, NAMPT, MX1,
KRT7, NRIP1, TXNRD1, LMO7, SP100, STAT1, ENO1, CTNNA1, FLNB, PLSCR1, HIF1A, ERBIN, STRN3, SMAD3, IFI6, CCND1, PLEC, CD2AP, IFIH1, EFNA5, DDX60, RNF213, TMEM263, MAP4, SPATS2L,
OSMR, KDM3A, ISG15, RRBP1, ABCA1, MAML2, AP3B1, FLNA, CALM2, CTNND1, ATXN1, TM4SF1, FHIT, OAS3, PARP12, MBOAT2, DDX3X, KLF7, EPCAM, SEMA3A, RPS24, DDX60L, ANKRD28, FUT8, NF1,
RAD21, EXT1, IFI27, ESRP1, TFG, IFITM1, MX2, CAB39, ELF2, IFI44L, ATP11A, RICTOR, ZBTB20, SEMA4B, EIF2AK2, RUNX1, ARHGAP5, AHNAK2, SACK1A, ZC3HAV1, IFIT3, FBXO34, B4GALT5, PTPRF, PPP1R12A

Set: Fedratinib (hydrochloride hydrate)_NCI-H2347
Fedratinib (hydrochloride hydrate) perturbation in NCI-H2347 cell line (Tahoe Therapeutics)
